Gene list: Imiquimod (maleate)_A-172
Species: Homo sapiens
Database: Harmonizome dataset Tahoe Therapeutics Tahoe 100M Perturbation Atlas
Description: Imiquimod (maleate) perturbation in A-172 cell line (Tahoe Therapeutics)
Set type: drug perturbation
Association: gene-drug perturbation associations by differential expression of gene following drug perturbation
Measurement: gene expression by RNA-seq

Increased expression (100):
- ABCA1 (ATP binding cassette subfamily A member 1)
- DLG1 (discs large MAGUK scaffold protein 1)
- MSI2 (musashi RNA binding protein 2)
- TRIO (trio Rho guanine nucleotide exchange factor)
- KCNMA1 (potassium calcium-activated channel subfamily M alpha 1)
- SOD2 (superoxide dismutase 2)
- CD109 (CD109 molecule)
- GOLGA4 (golgin A4)
- ZFP36L1 (ZFP36 like 1 zinc finger CCCH-type)
- RSAD2 (radical S-adenosyl methionine domain containing 2)
- SEMA5A (semaphorin 5A)
- IFIT2 (interferon induced protein with tetratricopeptide repeats 2)
- AUTS2 (activator of transcription and developmental regulator AUTS2)
- TNFRSF10B (TNF receptor superfamily member 10b)
- NT5C2 (5'-nucleotidase, cytosolic II)
- ERO1A (endoplasmic reticulum oxidoreductase 1 alpha)
- CYLD (CYLD lysine 63 deubiquitinase)
- FNDC3B (fibronectin type III domain containing 3B)
- GPC6 (glypican 6)
- DST (dystonin)
- SOX9 (SRY-box transcription factor 9)
- WTAP (WT1 associated protein)
- NFAT5 (nuclear factor of activated T cells 5)
- COL8A1 (collagen type VIII alpha 1 chain)
- P4HA1 (prolyl 4-hydroxylase subunit alpha 1)
- WAC (WW domain containing adaptor with coiled-coil)
- GBE1 (1,4-alpha-glucan branching enzyme 1)
- FMNL2 (formin like 2)
- PIAS1 (protein inhibitor of activated STAT 1)
- AKT3 (AKT serine/threonine kinase 3)
- ZC3HAV1 (zinc finger CCCH-type containing, antiviral 1)
- TNIP1 (TNFAIP3 interacting protein 1)
- NAMPT (nicotinamide phosphoribosyltransferase)
- ANKRD10 (ankyrin repeat domain 10)
- ITPRID2 (ITPR interacting domain containing 2)
- PDIA6 (protein disulfide isomerase family A member 6)
- ARL15 (ARF like GTPase 15)
- PDE4D (phosphodiesterase 4D)
- RND3 (Rho family GTPase 3)
- SLC25A37 (solute carrier family 25 member 37)
- SQSTM1 (sequestosome 1)
- WDFY1 (WD repeat and FYVE domain containing 1)
- HELZ (helicase with zinc finger)
- CD55 (CD55 molecule (Cromer blood group))
- MBNL2 (muscleblind like splicing regulator 2)
- UBE2H (ubiquitin conjugating enzyme E2 H)
- OASL (2'-5'-oligoadenylate synthetase like)
- ADAM17 (ADAM metallopeptidase domain 17)
- SPAG9 (sperm associated antigen 9)
- MMP12 (matrix metallopeptidase 12)
- FNDC3A (fibronectin type III domain containing 3A)
- RBFOX2 (RNA binding fox-1 homolog 2)
- FRMD5 (FERM domain containing 5)
- AGPAT4 (1-acylglycerol-3-phosphate O-acyltransferase 4)
- CDC73 (cell division cycle 73)
- GULP1 (GULP PTB domain containing engulfment adaptor 1)
- MAP4K4 (mitogen-activated protein kinase kinase kinase kinase 4)
- QKI (QKI, KH domain containing RNA binding)
- ZEB1 (zinc finger E-box binding homeobox 1)
- ENO2 (enolase 2)
- SKIC3 (SKI3 subunit of superkiller complex)
- PRKD1 (protein kinase D1)
- USP9Y (ubiquitin specific peptidase 9 Y-linked)
- JUN (Jun proto-oncogene, AP-1 transcription factor subunit)
- ADAM9 (ADAM metallopeptidase domain 9)
- AHNAK (AHNAK nucleoprotein)
- EPS8 (EGFR pathway substrate 8, signaling adaptor)
- B4GALT5 (beta-1,4-galactosyltransferase 5)
- ZNF292 (zinc finger protein 292)
- RAB1A (RAB1A, member RAS oncogene family)
- KDM3A (lysine demethylase 3A)
- DYRK1A (dual specificity tyrosine phosphorylation regulated kinase 1A)
- RLF (RLF zinc finger)
- ZEB2 (zinc finger E-box binding homeobox 2)
- RPS6KA3 (ribosomal protein S6 kinase A3)
- MXI1 (MAX interactor 1, dimerization protein)
- BHLHE40 (basic helix-loop-helix family member e40)
- CRIM1 (cysteine rich transmembrane BMP regulator 1)
- SBF2 (SET binding factor 2)
- LPCAT2 (lysophosphatidylcholine acyltransferase 2)
- DDIT4 (DNA damage inducible transcript 4)
- UBTD2 (ubiquitin domain containing 2)
- USP3 (ubiquitin specific peptidase 3)
- TP53BP2 (tumor protein p53 binding protein 2)
- PSME4 (proteasome activator subunit 4)
- KDM6A (lysine demethylase 6A)
- DENND5A (DENN domain containing 5A)
- FHIP1A (FHF complex subunit HOOK interacting protein 1A)
- IFIT3 (interferon induced protein with tetratricopeptide repeats 3)
- OGA (O-GlcNAcase)
- COG5 (component of oligomeric golgi complex 5)
- CCL5 (C-C motif chemokine ligand 5)
- RBMS3 (RNA binding motif single stranded interacting protein 3)
- KMT2C (lysine methyltransferase 2C)
- TSC22D2 (TSC22 domain family member 2)
- FGF13 (fibroblast growth factor 13)
- SLC25A36 (solute carrier family 25 member 36)
- LHFPL2 (LHFPL tetraspan subfamily member 2)
- BIRC6 (baculoviral IAP repeat containing 6)
- ZBTB20 (zinc finger and BTB domain containing 20)

Decreased expression (100):
- DCBLD2 (discoidin, CUB and LCCL domain containing 2)
- PODXL (podocalyxin like)
- PLAT (plasminogen activator, tissue type)
- AKAP12 (A-kinase anchoring protein 12)
- LOX (lysyl oxidase)
- CD44 (CD44 molecule (IN blood group))
- NAV1 (neuron navigator 1)
- VIM (vimentin)
- MT2A (metallothionein 2A)
- GAPDH (glyceraldehyde-3-phosphate dehydrogenase)
- ERRFI1 (ERBB receptor feedback inhibitor 1)
- COL5A1 (collagen type V alpha 1 chain)
- LMNA (lamin A/C)
- CANX (calnexin)
- HSP90B1 (heat shock protein 90 beta family member 1)
- CENPF (centromere protein F)
- SEPTIN9 (septin 9)
- THBS2 (thrombospondin 2)
- SERPINE1 (serpin family E member 1)
- SP3 (Sp3 transcription factor)
- CAVIN1 (caveolae associated protein 1)
- STC1 (stanniocalcin 1)
- PBX3 (PBX homeobox 3)
- ITGA2 (integrin subunit alpha 2)
- VEGFA (vascular endothelial growth factor A)
- UAP1 (UDP-N-acetylglucosamine pyrophosphorylase 1)
- IGFBP3 (insulin like growth factor binding protein 3)
- CALR (calreticulin)
- STAT1 (signal transducer and activator of transcription 1)
- ITGB1 (integrin subunit beta 1)
- EIF2AK2 (eukaryotic translation initiation factor 2 alpha kinase 2)
- RNF213 (ring finger protein 213)
- CEP170 (centrosomal protein 170)
- PLOD2 (procollagen-lysine,2-oxoglutarate 5-dioxygenase 2)
- SMC4 (structural maintenance of chromosomes 4)
- S100A10 (S100 calcium binding protein A10)
- ARHGEF10 (Rho guanine nucleotide exchange factor 10)
- NDRG1 (N-myc downstream regulated 1)
- FLNA (filamin A)
- COL5A2 (collagen type V alpha 2 chain)
- HSPA5 (heat shock protein family A (Hsp70) member 5)
- NUCKS1 (nuclear casein kinase and cyclin dependent kinase substrate 1)
- RPS2 (ribosomal protein S2)
- RBM25 (RNA binding motif protein 25)
- CD99 (CD99 molecule (Xg blood group))
- FSTL1 (follistatin like 1)
- ITGA3 (integrin subunit alpha 3)
- EHBP1 (EH domain binding protein 1)
- CACNA2D3 (calcium voltage-gated channel auxiliary subunit alpha2delta 3)
- NUFIP2 (nuclear FMR1 interacting protein 2)
- CALM2 (calmodulin 2)
- SVIL (supervillin)
- DOCK5 (dedicator of cytokinesis 5)
- PLEC (plectin)
- MDM2 (MDM2 proto-oncogene)
- LAMC1 (laminin subunit gamma 1)
- AFF3 (ALF transcription elongation factor 3)
- COL1A2 (collagen type I alpha 2 chain)
- BNIP3L (BCL2 interacting protein 3 like)
- POTEF (POTE ankyrin domain family member F)
- GOLGB1 (golgin B1)
- SIPA1L3 (signal induced proliferation associated 1 like 3)
- DPYSL2 (dihydropyrimidinase like 2)
- SFTPA2 (surfactant protein A2)
- RRBP1 (ribosome binding protein 1)
- TPM4 (tropomyosin 4)
- CDC42BPA (CDC42 binding protein kinase alpha)
- CDK13 (cyclin dependent kinase 13)
- DHRSX (dehydrogenase/reductase X-linked)
- TUBB4B (tubulin beta 4B class IVb)
- ATP2B4 (ATPase plasma membrane Ca2+ transporting 4)
- ASPM (assembly factor for spindle microtubules)
- ROCK1 (Rho associated coiled-coil containing protein kinase 1)
- HLA-C (major histocompatibility complex, class I, C)
- MKI67 (marker of proliferation Ki-67)
- SDCCAG8 (SHH signaling and ciliogenesis regulator SDCCAG8)
- ANKRD36 (ankyrin repeat domain 36)
- BACE2 (beta-secretase 2)
- PITPNC1 (phosphatidylinositol transfer protein cytoplasmic 1)
- NT5E (5'-nucleotidase ecto)
- LOXL2 (lysyl oxidase like 2)
- MYH9 (myosin heavy chain 9)
- ARL6IP1 (ARL6 interacting reticulophagy regulator 1)
- TOP2A (DNA topoisomerase II alpha)
- SPTAN1 (spectrin alpha, non-erythrocytic 1)
- TBC1D9B (TBC1 domain family member 9B)
- DNMBP (dynamin binding protein)
- TMSB10 (thymosin beta 10)
- ANXA4 (annexin A4)
- FAM219A (family with sequence similarity 219 member A)
- XKR6 (XK related 6)
- CHD9 (chromodomain helicase DNA binding protein 9)
- ATRX (ATRX chromatin remodeler)
- IRF2BP2 (interferon regulatory factor 2 binding protein 2)
- PMP22 (peripheral myelin protein 22)
- EFNA5 (ephrin A5)
- UBXN4 (UBX domain protein 4)
- ANTXR1 (ANTXR cell adhesion molecule 1)
- NAV2 (neuron navigator 2)
- MSN (moesin)
